# CPC017 SKB 24H-mapp, d-erythro-10.0

Organism: Homo sapiens
Source: Enrichr library LINCS L1000 Chem Pert
Set type: genes differentially expressed after treatment with a drug or compound
Resource: https://clue.io/

Up-regulated or higher (84):
- APOA1 (apolipoprotein A1)
- SERPINB13 (serpin family B member 13)
- SRGN (serglycin)
- RREB1 (ras responsive element binding protein 1)
- RIMS2 (regulating synaptic membrane exocytosis 2)
- CADM4 (cell adhesion molecule 4)
- PPP1R14B (protein phosphatase 1 regulatory inhibitor subunit 14B)
- RPL18 (ribosomal protein L18)
- POLR3F (RNA polymerase III subunit F)
- ERC2 (ELKS/RAB6-interacting/CAST family member 2)
- DSC3 (desmocollin 3)
- CDX1 (caudal type homeobox 1)
- DNAH9 (dynein axonemal heavy chain 9)
- PODNL1 (podocan like 1)
- SLC38A6 (solute carrier family 38 member 6)
- NQO2 (N-ribosyldihydronicotinamide:quinone dehydrogenase 2)
- SPN (sialophorin)
- ZNF821 (zinc finger protein 821)
- SSTR3 (somatostatin receptor 3)
- HAVCR1 (hepatitis A virus cellular receptor 1)
- BNC2 (basonuclin zinc finger protein 2)
- DNAJC1 (DnaJ heat shock protein family (Hsp40) member C1)
- POP5 (POP5 ribonuclease P/MRP subunit)
- BBS9 (Bardet-Biedl syndrome 9)
- SLC29A1 (solute carrier family 29 member 1 (Augustine blood group))
- SLC3A2 (solute carrier family 3 member 2)
- POLR2J (RNA polymerase II subunit J)
- PLSCR2 (phospholipid scramblase 2)
- SRPK3 (SRSF protein kinase 3)
- SERPINB3 (serpin family B member 3)
- PLXDC1 (plexin domain containing 1)
- RHOV (ras homolog family member V)
- SLC38A7 (solute carrier family 38 member 7)
- RFX1 (regulatory factor X1)
- FGFR4 (fibroblast growth factor receptor 4)
- SOX11 (SRY-box transcription factor 11)
- SPINK2 (serine peptidase inhibitor Kazal type 2)
- ITIH4 (inter-alpha-trypsin inhibitor heavy chain 4)
- PLXNA1 (plexin A1)
- SOD2 (superoxide dismutase 2)
- APBB2 (amyloid beta precursor protein binding family B member 2)
- RNASEH2A (ribonuclease H2 subunit A)
- SLC22A1 (solute carrier family 22 member 1)
- DEFB1 (defensin beta 1)
- RFPL2 (ret finger protein like 2)
- KCNF1 (potassium voltage-gated channel modifier subfamily F member 1)
- ODAD2 (outer dynein arm docking complex subunit 2)
- PLP1 (proteolipid protein 1)
- SLC30A10 (solute carrier family 30 member 10)
- PLSCR4 (phospholipid scramblase 4)
- SNAPC3 (small nuclear RNA activating complex polypeptide 3)
- ARHGAP28 (Rho GTPase activating protein 28)
- NPEPL1 (aminopeptidase like 1)
- SLC35E2A (solute carrier family 35 member E2A (pseudogene))
- AXIN1 (axin 1)
- ATP2C1 (ATPase secretory pathway Ca2+ transporting 1)
- ZNF83 (zinc finger protein 83)
- SQLE (squalene epoxidase)
- PODXL (podocalyxin like)
- SLC17A2 (solute carrier family 17 member 2)
- MMP1 (matrix metallopeptidase 1)
- ATP2B4 (ATPase plasma membrane Ca2+ transporting 4)
- RPL31 (ribosomal protein L31)
- PRX (periaxin)
- SIKE1 (suppressor of IKBKE 1)
- SRC (SRC proto-oncogene, non-receptor tyrosine kinase)
- EPS8L2 (EPS8 signaling adaptor L2)
- DOCK9 (dedicator of cytokinesis 9)
- PLOD2 (procollagen-lysine,2-oxoglutarate 5-dioxygenase 2)
- SPPL2B (signal peptide peptidase like 2B)
- SEC23A (SEC23 homolog A, COPII component)
- PLS3 (plastin 3)
- ZNF862 (zinc finger protein 862)
- ITIH3 (inter-alpha-trypsin inhibitor heavy chain 3)
- COL4A4 (collagen type IV alpha 4 chain)
- DTNA (dystrobrevin alpha)
- PLXNB1 (plexin B1)
- RPA1 (replication protein A1)
- PTMA (prothymosin alpha)
- PLVAP (plasmalemma vesicle associated protein)
- NRG1 (neuregulin 1)
- NUCB2 (nucleobindin 2)
- DDX60 (DExD/H-box helicase 60)
- WSB1 (WD repeat and SOCS box containing 1)

Down-regulated or lower (107):
- AASDHPPT (aminoadipate-semialdehyde dehydrogenase-phosphopantetheinyl transferase)
- ABCF3 (ATP binding cassette subfamily F member 3)
- ACAT2 (acetyl-CoA acetyltransferase 2)
- ACTG1 (actin gamma 1)
- ADAM17 (ADAM metallopeptidase domain 17)
- ADCY2 (adenylate cyclase 2)
- ADSS2 (adenylosuccinate synthase 2)
- AFF1 (ALF transcription elongation factor 1)
- ALOX5AP (arachidonate 5-lipoxygenase activating protein)
- ALX3 (ALX homeobox 3)
- AMIGO2 (adhesion molecule with Ig like domain 2)
- ANGPT2 (angiopoietin 2)
- APOC4 (apolipoprotein C4)
- AQP1 (aquaporin 1 (Colton blood group))
- ARPC4 (actin related protein 2/3 complex subunit 4)
- ASGR2 (asialoglycoprotein receptor 2)
- ATG9A (autophagy related 9A)
- ATP2C1 (ATPase secretory pathway Ca2+ transporting 1)
- ATP9A (ATPase phospholipid transporting 9A)
- BCKDK (branched chain keto acid dehydrogenase kinase)
- BCL10 (BCL10 immune signaling adaptor)
- BIRC2 (baculoviral IAP repeat containing 2)
- BMP3 (bone morphogenetic protein 3)
- BRCA2 (BRCA2 DNA repair associated)
- C6orf62 (chromosome 6 open reading frame 62)
- CALCB (calcitonin related polypeptide beta)
- CALCRL (calcitonin receptor like receptor)
- CAPG (capping actin protein, gelsolin like)
- CASP1 (caspase 1)
- CCDC106 (coiled-coil domain containing 106)
- CCDC15 (coiled-coil domain containing 15)
- CCDC22 (CCC complex scaffolding subunit CCDC22)
- CCDC25 (coiled-coil domain containing 25)
- CCDC40 (coiled-coil domain 40 molecular ruler complex subunit)
- CCNL1 (cyclin L1)
- CCR9 (C-C motif chemokine receptor 9)
- CDHR1 (cadherin related family member 1)
- CENPM (centromere protein M)
- CERS4 (ceramide synthase 4)
- CREB3L1 (cAMP responsive element binding protein 3 like 1)
- DBP (D-box binding PAR bZIP transcription factor)
- DDX19A (DEAD-box helicase 19A)
- DDX27 (DEAD-box helicase 27)
- DLG3 (discs large MAGUK scaffold protein 3)
- DSP (desmoplakin)
- DUSP1 (dual specificity phosphatase 1)
- E2F4 (E2F transcription factor 4)
- EDAR (ectodysplasin A receptor)
- EPS8 (EGFR pathway substrate 8, signaling adaptor)
- ERLIN1 (ER lipid raft associated 1)
- ESRRG (estrogen related receptor gamma)
- EXTL1 (exostosin like glycosyltransferase 1)
- FAM234B (family with sequence similarity 234 member B)
- FMO2 (flavin containing dimethylaniline monoxygenase 2)
- FPR2 (formyl peptide receptor 2)
- FSTL3 (follistatin like 3)
- FTSJ1 (FtsJ RNA 2'-O-methyltransferase 1)
- GABRG2 (gamma-aminobutyric acid type A receptor subunit gamma2)
- GNPAT (glyceronephosphate O-acyltransferase)
- GPAA1 (glycosylphosphatidylinositol anchor attachment 1)
- H2AC11 (H2A clustered histone 11)
- HCG4 (HLA complex group 4)
- HLA-DRA (major histocompatibility complex, class II, DR alpha)
- HMBS (hydroxymethylbilane synthase)
- HMOX2 (heme oxygenase 2)
- IKBKE (inhibitor of nuclear factor kappa B kinase subunit epsilon)
- INHBA (inhibin subunit beta A)
- ITGB3 (integrin subunit beta 3)
- LAMA3 (laminin subunit alpha 3)
- LSM14A (LSM14A mRNA processing body assembly factor)
- MAPKBP1 (mitogen-activated protein kinase binding protein 1)
- MICALL1 (MICAL like 1)
- MNAT1 (MNAT1 component of CDK activating kinase)
- MTCL1 (microtubule crosslinking factor 1)
- NPBWR2 (neuropeptides B and W receptor 2)
- NR2F6 (nuclear receptor subfamily 2 group F member 6)
- NRF1 (nuclear respiratory factor 1)
- NRIP1 (nuclear receptor interacting protein 1)
- NUP133 (nucleoporin 133)
- OAS1 (2'-5'-oligoadenylate synthetase 1)
- PIN1 (peptidylprolyl cis/trans isomerase, NIMA-interacting 1)
- PLK1 (polo like kinase 1)
- PMM2 (phosphomannomutase 2)
- PMP22 (peripheral myelin protein 22)
- PMPCA (peptidase, mitochondrial processing subunit alpha)
- PNLIPRP2 (pancreatic lipase related protein 2 (gene/pseudogene))
- PRB1 (proline rich protein BstNI subfamily 1)
- PTK2B (protein tyrosine kinase 2 beta)
- RAB15 (RAB15, member RAS oncogene family)
- RAB27A (RAB27A, member RAS oncogene family)
- RAP1GAP (RAP1 GTPase activating protein)
- RARB (retinoic acid receptor beta)
- RBM15B (RNA binding motif protein 15B)
- RBM6 (RNA binding motif protein 6)
- RHEB (Ras homolog, mTORC1 binding)
- SASH3 (SAM and SH3 domain containing 3)
- SGCB (sarcoglycan beta)
- SGF29 (SAGA complex associated factor 29)
- SSBP2 (single stranded DNA binding protein 2)
- ST3GAL6 (ST3 beta-galactoside alpha-2,3-sialyltransferase 6)
- TBXA2R (thromboxane A2 receptor)
- TEAD3 (TEA domain transcription factor 3)
- USP1 (ubiquitin specific peptidase 1)
- USP6NL (USP6 N-terminal like)
- WDR83OS (WD repeat domain 83 opposite strand)
- ZNF589 (zinc finger protein 589)
- ZNF768 (zinc finger protein 768)
